Silenced gene: HDLBP
Species: Homo sapiens
Database: CM4AI KOLF21J CRISPRi Gene Perturbation Atlas, Harmonizome

Up-regulated genes (271):
SLC36A1, FAM20B, C6orf118, RPL13, AKR1C1, STXBP2, SLC26A1, PGBDF, ZKSCAN4, SLC9A2, OVOL1, LRRC38, IQCF3, ADSS2, FJX1, WFDC13, C7, TLR6, SCRT1, CARNS1, CLDN16, RAMACL, NPM2, TBPL1, POLE3,
DNAH9, EVI5, ADORA3, CEP126, EDAR, THSD8, RPA4, BHLHA15, PANO1, TEX19, AGTR1, LPO, RTP3, PNPLA1, AJM1, SLC6A13, LGALS14, SYT14, CDK3, FNDC7, ASB2, TNFRSF9, NUPR1, EDN3, HRG,
MYMK, DNAI7, ASMT, PCDHGB2, COL16A1, PTGES2, FBXL15, LY6S, RTBDN, EPX, INSRR, CA9, SPDYE16, MINK1, ENTPD8, RHEX, ZNF556, ARHGAP36, SCARF1, SPRING1, MUCL3, SYCP2L, CCDC38, METTL15, PFKL,
SERPINB8, EXOC1L, PTGFR, CAPNS2, DUSP13B, DDN, RCSD1, ZNF575, C5AR1, EPHA3, SAXO4, OR13A1, NDUFS3, CYB561A3, IGIP, CFAP53, STK31, ANKRD55, C9, LY6G5C, LKAAEAR1, HSH2D, OC90, METAP1, MYO1A,
MUSK, CIMIP4, TMEM270, APOL6, ARC, MPL, CEBPA, TDRD1, HMGCLL1, H3C13, EDNRA, TM4SF4, ACTR3C, PGBD4, HUS1B, SPDYE4, OR52H1, ADIRF, CD3E, MRTFB, NAT10, HHLA2, TESPA1, CBFA2T3, RSPH4A,
C6orf58, DCAF4L1, ADAM32, CD48, MSX2, TNFRSF11A, C19orf67, WNK4, KAZALD1, SLC16A4, ZC3H12A, TRPS1, FMNL2, PPARA, KCNA7, RHCG, SMCO3, HPF1, AIPL1, ZFP1, NLRP9, VMO1, CYP2E1, TIPE2, SPRR2F,
CCL25, KRTAP12-2, FOXD1, YY2, TIGD3, C3orf62, CFAP45, RGS8, SIX3, SLC6A11, BRWD3, FAT2, ZNF22, SUPT6H, TRAPPC6B, TNFSF11, PRRX1, ISL1, GUCD1, NUTF2, ZNF75D, SLA2, SOWAHB, RGS2, CCDC92,
TM2D1, EBF2, ALOX5, GPAT2, ARHGEF4, MEOX1, CAT, GSTT4, CCDC13, OR2J2, GPRASP3, DNAH1, EGLN1, GSTO1, POLR1D, LYNX1, MKRN2, YIPF7, AGR3, LRRN4, MAB21L4, TNIP3, EIF3E, MGAT4D, CGB7,
PSMA8, ADRA2A, FOXC2, NR1H4, APBB2, UTS2R, PIK3R6, WWP1, LRRC32, SLC16A14, GPR83, SURF6, GPSM2, PRICKLE4, PRH2, NMD3, CORT, ERAP2, C10orf105, MROH6, SIRPB2, PLCL1, PLXNA2, CATSPERG, ADRB2,
CSF2RB, STARD6, LRFN2, DRP2, SLC16A6, COPS7A, GUCA1A, LTB, ITPR3, TRPM2, UTS2B, CER1, TRHDE, C5AR2, FGR, MDFIC2, CTAGE1, FRMPD1, CCDC142, FRMPD2, BMP1, CPLX1, IRX4, LILRB3, ATL1,
ZNF358, HSFX3, ELAVL4, PRSS54, TMEM238L, DRG1, C3orf80, ZNF703, VN1R2, MBOAT4, VPS28, PNRC1, TEX36, CCL27, KCNJ10, ERICH6, BBS5, FBLIM1, ZCCHC14, CHI3L1, OPRL1
